Gene set: CPC010 VCAP 6H-BRD-K92317137-10.0
Species: Homo sapiens
Database: Enrichr library LINCS L1000 Chem Pert
Set type: genes differentially expressed after treatment with a drug or compound
Resource: https://clue.io/

Up-regulated or higher (162):
HBB, ATAD2, DMWD, AURKA, ARHGAP35, LILRB3, FN1, AASS, SUB1, ASIC2, DOK5, CCND1, HLF, ATP11A, EDEM3, HSPH1, GGA2, MBOAT7, CEP72, ZNF586, ARL4D, ACO2, CLN3, ALDOB, ABCA1,
TMEM97, CALU, DRAM1, MELK, C11ORF48, REG1CP, ADRA2A, PTK2B, SPAG7, CLEC16A, COL11A2, APOE, CYLD, AKAP8L, KLHL21, SIRT3, ADRA2B, FNBP1, HIGD2A, CACNA1I, ADAMTS7, HEMK1, CCR9, EML3, TRAPPC3,
GJB3, NOX5, RHOV, ATN1, CENPC, ATP5MJ, ERGIC3, AMT, AVEN, CCL5, CLU, CDK5R1, BATF, NREP, CEP97, GABRB3, JPT2, CFH, SMC1A, ACTB, JUN, STIMATE, NTRK2, DICER1, LAP3,
DKFZP434A062, MYOZ2, BNC2, AQP1, DPT, PHGDH, PRDM13, ZC3H7B, EP300, AMZ2, ERLIN1, CLCNKB, P4HTM, CD81, POLD4, CAPN10, ANKRD12, CORO1A, ARHGEF3, ANXA4, PTPN22, NOTCH1, UBE3B, ARHGAP28, EHMT1,
FBL, AMACR, PKP3, TCF12, CAPRIN1, CELF3, EN1, ENSA, CYP51A1, BSPRY, HIGD1B, CA12, EIF1AX, ANKRA2, ESR1, ASB4, COL4A3, NABP1, DSG2, CEP68, HSP90B1, ITGA2, CEACAM1, IGHM, PLCE1,
NKAPD1, NOX4, APPBP2, PPWD1, GLRA3, CALM3, CD40, ITGA2B, PTPRF, CDHR1, OR10H2, CCT8, DERA, ADH5, SKIC2, AKAP9, TAF4, ATG4B, APBA1, CALD1, SFI1, MIA2, DVL1, TBC1D1, GRN,
ALDH3A1, GHR, ARHGAP33, IER3IP1, SH3BP5, RITA1, SLC2A6, SYNGR3, B9D2, NPRL3, CASP6, HNRNPA3

Down-regulated or lower (55):
- ABCE1 (ATP binding cassette subfamily E member 1)
- ADAM3A (ADAM metallopeptidase domain 3A (pseudogene))
- AIF1 (allograft inflammatory factor 1)
- ARL4A (ARF like GTPase 4A)
- ARMH3 (armadillo like helical domain containing 3)
- ART3 (ADP-ribosyltransferase 3 (inactive))
- ASS1 (argininosuccinate synthase 1)
- ATAT1 (alpha tubulin acetyltransferase 1)
- ATP6V1D (ATPase H+ transporting V1 subunit D)
- B4GALT3 (beta-1,4-galactosyltransferase 3)
- BAD (BCL2 associated agonist of cell death)
- BAIAP3 (BAI1 associated protein 3)
- BCAT1 (branched chain amino acid transaminase 1)
- BLNK (B cell linker)
- BLOC1S1 (biogenesis of lysosomal organelles complex 1 subunit 1)
- BRD4 (bromodomain containing 4)
- C6orf62 (chromosome 6 open reading frame 62)
- CAPNS1 (calpain small subunit 1)
- CASP3 (caspase 3)
- CCNC (cyclin C)
- CDH2 (cadherin 2)
- CHKA (choline kinase alpha)
- CHML (CHM like Rab escort protein)
- CISD1 (CDGSH iron sulfur domain 1)
- CLUL1 (clusterin like 1)
- CMPK1 (cytidine/uridine monophosphate kinase 1)
- COPB2 (coat protein complex I subunit beta 2)
- CPNE3 (copine 3)
- CTNNA1 (catenin alpha 1)
- DDX3X (DEAD-box helicase 3 X-linked)
- DFFA (DNA fragmentation factor subunit alpha)
- DUSP7 (dual specificity phosphatase 7)
- EGFR (epidermal growth factor receptor)
- FBXO11 (F-box protein 11)
- FIS1 (fission, mitochondrial 1)
- GADD45A (growth arrest and DNA damage inducible alpha)
- GATA3 (GATA binding protein 3)
- GP9 (glycoprotein IX platelet)
- HESX1 (HESX homeobox 1)
- HS3ST1 (heparan sulfate-glucosamine 3-sulfotransferase 1)
- IDH3A (isocitrate dehydrogenase (NAD(+)) 3 catalytic subunit alpha)
- IFT122 (intraflagellar transport 122)
- IL6ST (interleukin 6 cytokine family signal transducer)
- JADE2 (jade family PHD finger 2)
- JMJD6 (jumonji domain containing 6, arginine demethylase and lysine hydroxylase)
- MAPKAPK2 (MAPK activated protein kinase 2)
- P2RY14 (purinergic receptor P2Y14)
- P2RY2 (purinergic receptor P2Y2)
- PAFAH1B3 (platelet activating factor acetylhydrolase 1b catalytic subunit 3)
- PLXND1 (plexin D1)
- PTK2 (protein tyrosine kinase 2)
- PTPN6 (protein tyrosine phosphatase non-receptor type 6)
- RBCK1 (RANBP2-type and C3HC4-type zinc finger containing 1)
- STAT5B (signal transducer and activator of transcription 5B)
- ZMYM2 (zinc finger MYM-type containing 2)
